Organism: Homo sapiens
Source: Enrichr library L1000 Kinase and GPCR Perturbations
Set type: genes differentially expressed after knockdown, knockout, mutation or overexpression of the named gene
Resource: https://clue.io/

Up-regulated or higher (300):
ACOXL, ACTG1, ACTN3, ADAM5, ADAMTS12, ADAMTS6, ADRA1B, AFDN, APC2, ASB4, ATP2B3, ATP6V0D1, AVPR1A, BAG5, BAP1, BMP3, BTBD7, BTRC, C5AR2, CA7, CACNA1B, CACNA1I, CAPN10, CBX8, CCKAR,
CCL1, CCR9, CD300C, CDH20, CDH22, CDH4, CDK20, CDK8, CHRNG, CLCN5, CLEC16A, CLSPN, COL19A1, CORO1C, CREB3L1, CRISP1, CRLF2, CRYBA4, CSRNP3, CTAGE1, CYLC1, CYLC2, CYP4A22, DCAF4, DDX23,
DELEC1, DIAPH2-AS1, DKFZP434C153, DLGAP2, DMC1, DNAH2, DNAJB6, DOC2A, DOP1A, DYRK1B, DYRK4, EDDM3A, EEF2, EIF3A, ENTPD7, EOGT, EPHB3, EPOR, ERC1, FAM13C, FAM204A, FAM215A, FBXL14, FLJ11292, FLJ11710,
FOXD3, FSHR, FUT5, FZR1, GARNL3, GAS8-AS1, GFM1, GHRH, GNAL, GOLGA8H, GON4L, GPATCH4, GPX5, GRIN2B, GTPBP10, GUCA1A, H2AC15, H2AC16, H2AC4, H2AP, H4C6, HAND2, HAO1, HARS1, HECW1,
HES2, HLA-DOA, HNF4G, HNRNPM, HNRNPR, HOXA10, HRH3, HRH4, IFNA7, IFT54, IGSF9B, IL18BP, IL19, IL9R, INE1, INTS3, IRAG2, KAZALD1, KBTBD4, KCNG2, KCNJ13, KCNK13, KCNMA1, KDSR, KIAA0509,
KIAA1549L, KIAA1654, KIDINS220, KIF17, KMT2D, KRTAP2-4, KRTAP4-7, LCOR, LGI1, LOC100093698, LOC100130354, LOC100294145, LOC51145, LOC647070, LOC92249, LRIG2, LRTM1, LY6G6E, MAP3K9, MAPK4, MARK4, MC5R, MCFD2, MEF2A, METTL8,
MIR600HG, MLXIP, MPP3, MPPED1, MSH4, MT4, MTHFSD, MYB, MYH15, MYLK3, N4BP2L1, NAG18, NCLN, NMBR, NOP16, NOVA2, NPVF, NR2C1, NSUN7, OPRL1, OR10H2, OR11A1, OR1A2, OR2C1, OR3A1,
OR7C1, OR7E24, OVOL1, P2RX3, PAX4, PAX7, PCBP2, PCDHGB6, PDE12, PDE4C, PDE6B, PDYN, PEX11B, PHLDB1, PI4K2A, PKD2L2, PLA2R1, PMFBP1, PMS2P4, POGZ, POLL, PPBPP2, PPIAL4A, PPM1E, PPP4R4,
PQBP1, PRG3, PRKN, PRPF40A, PRPH2, PRSS22, PSAP, PSORS1C1, PXDC1, RAB40A, RAD21L1, RAI14, RANBP17, RAP1GAP, RASSF8, RBP3, RGS12, RNASE1, RNASEH1, RNF17, RNF40, ROBO1, RPA4, RPL19, RPL3,
RPL35, RPP14, RRH, RRP12, RS1, RUSC2, SCN11A, SDS, SEC63, SH3PXD2A, SHTN1, SIKE1, SIX5, SLC16A8, SLC19A4P, SLC25A30, SLC27A2, SLC2A4, SLC5A6, SLC6A2, SLC7A4, SLITRK5, SMG1, SMIM7, SNN,
SOX2, SPAST, SPATA31F2P, SPIN2A, SPTBN5, SSTR4, STAG3L1, SUGP1, SYT12, TAOK2, TBX1, TCF20, THPO, THRB, TMEM143, TMEM40, TMOD2, TOGARAM1, TONSL, TPH1, TRHR, TRIM3, TRIM62, TRMT1, TRMT9B,
TRPC7, TSBP1, TSR1, TTLL5, UBC, UCP3, URB1, USP22, USP49, VANGL1, VDAC1, VPS53, WDCP, WRNIP1, XIAP, ZBTB7C, ZC3H7B, ZNF221, ZNF280A, ZNF471, ZNF589, ZNF654, ZNF747, ZNF81, ZNF816

Down-regulated or lower (300):
PCIF1 LSM1 RBBP9 RRP8 ACSM1 TMEM109 ARFGAP2 CCDC9 SNTB2 ITGAM LOC81691 ZNF200 HSPA12A DPAGT1 DIAPH1 KIAA0586 GNAS RPL39 DRC8 NBEAL2 USP7 CYCS TMEM127 DDX47 KCNJ10
CYP2C9 AGFG1 DHRS12 PEX19 BCAS3 DSG2 SOCS7 CDK13 TAF5 SCAMP2 ADPRH ING1 SERPINB6 ACADS AQP2 CERS4 SOCS3 USP32 CXCL8 TMEM80 C1orf35 EGLN2 DHX15 PPIC EPB41L2
STOML1 MTF1 TFPI ASAP3 STK17A SRR CPNE6 SLC17A7 BFSP2 KRT83 TYW1 MED27 DRG1 PPP6R1 PTAFR MRPL17 YES1 LOC100131532 GGCX CRY2 SLC1A6 COPS6 TMOD3 AKR1B10 CCDC86
KLHL22 ANXA2 IL22 TOP1 CCNI RNF141 GP1BB FBXO11 TAF5L LCP2 HMGN5 CMTM6 STARD8 C1QBP LMX1B SMG7 RHO TMEM97 SEC61A2 MTMR4 ZNHIT2 LRRN3 GJB3 SRSF7 WAS
NFKBIB EPB41 MKRN2 STAG1 AGO1 RAF1 HOXB7 TMCO1 MAP3K14 ZWINT P4HA2 TWF2 CAVIN2 KIFC3 SRSF3 LSM5 NR1H4 SIK3 ACBD4 COG4 H2AX MRPL49 HTR6 CRYZ NEUROD6
RSAD1 CARHSP1 SCIN GJB1 XPA PRDM2 ORMDL2 NUDT6 KMT5A TRIM66 UBA7 CTPS2 DPY19L1P1 TRAFD1 PKN2 UQCR10 MAP3K19 PHLDA1 PSMD14 COPB2 ERMAP DOLK COA1 DCUN1D1 KSR1
STAT5B SOD2 C8B KCNJ16 SAR1A VCP OXT UBAP1 WSCD2 ACSL3 HNF1B RIC8B RUFY3 APBA1 ADCK2 SERPINH1 ANO10 FOSL2 DUOX1 SPTBN4 UBOX5 HSD17B11 ARIH2 HUWE1 SLC2A8
OR5I1 ANXA7 EFEMP2 CDK2 BAZ2A SETD2 ACTR1B NBR1 PIGO ATAD2B SLC35F6 PLEKHM2 YBX2 CA8 KCNQ1 BNIP1 PSMD8 LGALS14 FABP7 SEMA3A PFKFB1 RPA2 PBX1 RERE TNFSF8
KCTD20 CDC5L SEMA4A TKFC OR12D2 GAST CNOT1 IDE MSL2 ASH1L GNPDA1 GNB5 FLOT1 NME8 TNF MMP25 MCPH1 WDR83OS RAB3IL1 HLCS CAPN1 AZGP1P1 MYDGF TPK1 DYNC1LI1
RPS15A THOC5 DST USP47 PIN1 LGALS13 RAB6A FKBP2 PIK3CB ZFX NIPA2 UGGT1 ADAMTSL4 DPY19L4 KRT76 RNF208 ARAP2 QSOX1 BRD7 NMT1 NCKAP1L NUP42 SLC5A2 LYRM9 GMPPA
HERC3 CDC27 CLASRP NUCB2 CLBA1 LGALS1 IL4R DCLRE1A MPV17 CCND3 TTC28 DKKL1 RABL3 SSBP1 KHNYN KNTC1 RCHY1 LRP10 CASK RPL36AL KRT37 C1GALT1 SBNO2 RCC1L TSNAX
DNM2 VAPB GRAP2 TGFB1 KLKB1 CNGB3 PSME3 GLE1 HIF1A POLDIP3 RPS6KA1 POLQ CZIB CYP3A7 KIF21B UQCRQ NALF2 KAT8 LPO ABLIM1 MYL10 ZNF410 ARIH1 GREB1 COASY

Set: GPR141 knockdown 96h A375
